Organism: Homo sapiens
Source: KEA3, L1000FWD kinase drug targets library
Content: genes that change under drugs that target the kinase (L1000)

Genes (499):
KRT6A, AUTS2, TFAP2A, ABHD6, PLEKHJ1, MAMLD1, UGDH, BBX, RUBCNL, STK24, SLC4A1, ST18, MPRIP, CLEC7A, INPP5F, EPAS1, KLK11, SCRG1, ZMYND11, GALNT2, LY6E, HLA-C, RAB8A, CCL2, RTL8C,
GGH, MYH10, RAB25, GRN, ARHGEF10, EFEMP1, FKBP5, GATA3, PHLDA1, FXYD2, MAF, SPINT2, CLDN18, HACD2, PER1, SERPINB2, C1R, PLTP, VNN1, FAM107A, XPO7, TESC, SQLE, PENK, TRD,
PBX1, PLXNB2, TACC2, MT1E, CNPY3, GADD45A, HGD, OAS3, DDX17, LEF1, PDZRN4, STK32B, MYBL1, GADD45B, CSNK1D, ZFP36L2, RASGRP1, SQSTM1, BTG3, CD1E, TRIP10, PDZK1, LAPTM5, VWA5A, IGLL3P,
DEFB1, ASPH, HSPA5, ETV5, MCL1, SNAP25, FLRT2, SERPINB3, DLG5, ARID5B, TF, GPR37, AKT3, DVL3, EPCAM, INSIG2, NFIB, ADGRG6, TLE1, VCAN, ROBO1, CLIC4, JARID2, APOD, ACKR3,
EHF, IL6ST, TACSTD2, FST, CLDN3, NFATC3, DUSP3, NOTCH2NLA, CD83, RNF43, IGF1, KLF9, DDX21, EDEM1, ELP1, FMO5, MAP4K4, SESN1, TSPAN8, STATH, CST4, HSPD1, RELB, UBE2E3, CRIP1,
FBN2, P3H2, CEBPD, AKR1C3, FSCN1, TLE4, PYGB, HSPA1A, NR4A2, SLC27A3, SPRY1, LBH, COL3A1, PDK4, RPS6KA5, KDM5D, HERPUD1, GABPB1, CDKN1A, KDM6A, CEACAM1, TRIM2, PIP, THBS4, C1S,
RAI14, PON3, RB1CC1, PRDX2, SDC1, ATP5F1D, FKBP1B, IL11, IGLJ3, GREB1, ZNF750, TERF2, SPINK5, S100A9, ULK2, TSPAN4, IL1RAP, IER3, SOX9, HOOK2, LTBP1, MAN2A1, PRKCA, ALDH2, RND3,
SEZ6L2, IGL, NACC2, NFKBIA, SERPINA3, IFI6, EPHB2, PLK2, CAVIN2, SLC46A3, AZGP1, AREG, ZNF281, AXL, DDX3Y, IFI44, EPN2, AQP3, CPB1, SLC1A4, APOBEC3G, TSPAN7, HMOX1, TXNIP, SEPTIN9,
SEPHS1, LTF, MDK, HBEGF, PTPRC, GPM6B, LGALS3, TAGLN, CGA, AADAC, IVNS1ABP, GRB7, CSE1L, TNFAIP6, RAB2A, SERPINB5, COLEC12, COL5A2, TCF4, PDIA4, TM4SF1, GUSBP11, P4HA1, SLC3A1, PRAME,
ISG15, PTH2R, MLXIP, CXCL9, XCL1, PRKCD, CPA3, IFI44L, MID1, PALMD, ASCL1, ME2, H2BC9, IGHM, RAB11FIP1, CYTL1, CST2, DMTN, CHN2, ASPN, PFN2, SPRY2, DNAJC15, F13A1, NPM1,
CLDN1, GATA2, CST1, SLCO3A1, CCND2, PLCL2, EGLN3, SPARC, LEPR, KLHL21, ZFP36, MEIS1, RBP1, GPER1, FN1, CRYAB, SATB1, NAP1L1, MKNK1, ASS1, MAN1A1, DKK3, OLFM1, RPP38, SRSF6,
SMAD3, HK2, SWAP70, GULP1, ANG, MEF2C, GAS6, MAOB, BTG2, MKNK2, BCAT1, FHL1, OPN3, GABARAP, IGLV2-23, FZD7, CRYBG1, NBPF10, SPINK1, LAPTM4B, INPP4B, DMD, CELSR1, TSC22D3, SERPINB6,
SEPTIN10, HCAR3, ACSL1, RNASE6, DHRS2, TGFBI, TUBA1A, ABAT, MME, VAMP8, WARS1, GPX1, CAMK2N1, EPHX1, ZBTB16, SLC16A1, NFE2L3, SLC39A8, CEACAM6, PIK3R1, NIBAN1, RRP12, CXCL10, PHTF2, TMCC1,
SERPINA5, CXADR, NEFL, NTRK2, NEFH, CLEC2B, CXCL14, SPRR3, PWP1, KCNMA1, CNDP2, FABP5, POLG2, RAB38, PEG3, ENC1, KDM5B, MARCKSL1, SERPINE1, FZD10, SFN, THBS1, SERPINE2, ABR, AP2B1,
H2BC4, GREM1, HMG20B, S100A8, SERPINA1, NTS, TXN, ASB13, MCF2L, SPON1, LCN2, BEX1, CEACAM7, DDIT4, ITPRID2, IGFBP7, DENND2D, F3, COPG2IT1, MMP10, PLCB4, CEACAM5, GNE, TIMP3, NEAT1,
CEMIP, DDIT3, ARHGEF40, HLA-F, NPY, QPCT, APBB2, FABP4, TTC39A, WNT5A, LOX, VTCN1, IGKV1-5, ITM2A, FRY, CDV3, MAPT, NDN, MSRB2, H1-2, NPL, SYNJ2, THSD7A, WT1, KLF6,
GLRX, LPIN1, NSDHL, TFF3, LGR5, PTPN13, DHCR7, PDXK, IGFBP3, FKBP11, PPP1R3C, H2BC12L, IFRD2, HSPA6, TNFSF10, OLFM4, WASHC4, YTHDF1, EFHD1, GPSM2, S100A6, PEG10, MYO10, LAMB1, CADM1,
PCDH9, SCNN1A, NOL3, CHMP4A, TGFBR2, CYBA, CXCL11, PROM1, EEIG1, HMGCS2, CXCL8, LITAF, COBL, PI3, C4BPA, SPARCL1, KLK10, SMC4, PDZK1IP1, CLIC3, MYO5C, CCN5, SLC1A1, SLC38A1, PTPN12,
MYB, SPRR1B, INHBB, DLC1, PTGDS, JCHAIN, IFIT1, KANK2, CD36, FRZB, CD24, CCT2, MEX3D, LGALS8, SH3TC1, PLCB3, WFDC1, S100P, VCAM1, CPM, TCN1, CLTC, HOXD1, SLC22A4, CTNNBL1,
PPARGC1A, TMT1A, MX1, SULF1, GALNT6, TNS3, MAOA, BACE2, OAS1, IKZF1, SPOCK1, RNASE1, HS3ST2, FOXO3, LYPD1, TFR2, ADORA2B, CDC25B, HLA-DQA1, PHYH, STAT1, FAIM, CCL18, RGL1

Set: MAPK14 CPC016 A549 6H:BRD-K96809896-300-01-5:10
